# CPC010 MCF7 24H-BRD-K00028814-10.0

Organism: Homo sapiens
Source: Enrichr library LINCS L1000 Chem Pert
Set type: genes differentially expressed after treatment with a drug or compound
Resource: https://clue.io/

Up-regulated or higher (67):
ADA, ADH5, AMDHD2, AP1M2, APEH, APOE, ARID5B, ASRGL1, ATXN2L, BCL2L10, BHLHE40, BTF3P11, BTNL2, CAV2, CCDC106, CCL25, CDHR1, CDK10, CEP290, CNTN2, CYP2W1, DPM2, DYNC2LI1, EDEM2, FAM50A,
FBXL12, GRID2, GRM5, H3C11, HSD17B11, IGFBP1, ITGA2B, ITPR1, KCNA2, MISP, MPC1, NRP1, PGM1, POLR1HASP, PROS1, PRY, PTK2B, RAD50, RRP8, SLC27A3, SMC1A, SNCA, SPAG7, STK10, TRIM13,
USP14, ZNF783, ZNF79, ZNF839, ZNF84, ZNHIT1, ZNHIT2, ZNHIT3, ZNHIT6, ZNRF4, ZP2, ZPBP, ZRSR2, ZSCAN12, ZSCAN16, ZYX, ZZEF1

Down-regulated or lower (63):
CLCN7, TIMM17B, AMD1, ACTB, ADGRA2, ANXA3, WASHC3, CDH18, BECN1, DUSP3, LAGE3, FXYD3, IKBKE, ALOX12, GPX7, FOLH1, CDC16, ANKHD1, GNB3, CCND3, DCAKD, PAFAH1B3, ADAM5, CACNG2, CES3,
KEAP1, CDC14A, SACK1E, CNOT4, ANKRD12, AMZ2, DUSP4, FLAD1, DEGS1, ARL1, GFI1B, FLJ11292, AMPD2, STAT5B, GUCY1A2, GMIP, CPA2, ADCY1, ANO10, ATP6V1D, ACTA1, ASB1, FKBP14, ANKRA2, EIF4EBP1,
BCAR3, NQO2, GABRG2, FCAR, OXCT1, DYNLL1, DAXX, CHRNA5, CENPA, CINP, ADGRE3, ARMC8, KIFBP
